# BRD-K97534490_-666_HEPG2_6.0_h_10.0_um

Organism: Homo sapiens
Source: Harmonizome dataset LINCS L1000 CMAP Signatures of Differentially Expressed Genes for Small Molecules
Set type: small molecule perturbation
Association: gene-small molecule associations by differential expression of gene following small molecule perturbation
Measurement: gene expression by L1000 assay

Increased expression (51):
1060P11.3 AKR1B10 ATF3 CD24 CEACAM6 CHIC2 CLC CRCT1 CSTA DDIT4 EGR1 EREG ETS2 F2RL1 FABP4 FOSL1 G0S2 HES1 HPGD ID4 IER2 IER3 JUN KLF10 KLF6
KRT16 KRT23 MAFF MALL MBNL2 MT1E PHLDA1 PRG2 RBP1 SERPINB2 SERPINE1 SFN SMAD3 SOX4 SPRR1A SPRR1B SST TACSTD2 TFPI2 TNFRSF12A TRIB1 TRIB3 TUBB2A UPP1 VAT1
ZFP36

Decreased expression (43):
CEBPA, SERPINA1, SORD, MLLT3, RHOBTB3, IRS2, CD99, LGR5, BAMBI, PTGER2, TMEM158, LXN, IL17RB, LEF1, NID2, THY1, ITM2A, SPON1, NPM1, PODXL, RARRES1, BHLHE41, SERPINI1, HEG1, MTARC1,
DACH1, RXRA, WWOX, EIF2S3, FTH1, GATA3, ASS1, TFF1, GSTM3, IGFBP7, HMOX1, PDIA3, CCND2, AKR1C3, PDZD2, LMO2, PKIG, SPR
